Organism: Mus musculus
Source: LncRNA2Target, expression changes after lncRNA knockdown or overexpression

Genes that go up (14):
- 4933433N18Rik (RIKEN cDNA 4933433N18 gene)
- Adprhl1 (ADP-ribosylhydrolase like 1)
- Cdh3 (cadherin 3)
- Cel (carboxyl ester lipase)
- Cobl (cordon-bleu WH2 repeat)
- Dctn4 (dynactin 4)
- Gm13063 (predicted gene 13063)
- Gm16191 (predicted gene 16191)
- Gm16796 (predicted gene, 16796)
- Mbd1 (methyl-CpG binding domain protein 1)
- Nkx2-1 (NK2 homeobox 1)
- Nptx1 (neuronal pentraxin 1)
- Slc24a4 (solute carrier family 24 (sodium/potassium/calcium exchanger), member 4)
- Trim25 (tripartite motif-containing 25)

Genes that go down (1):
- Abcg3 (ATP binding cassette subfamily G member 3)

Experiment: lncRNA096443 experiment 265
